Gene list: CPC006 PC3 24H-BRD-K81473043-0.35
Species: Homo sapiens
Database: Enrichr library LINCS L1000 Chem Pert
Set type: genes differentially expressed after treatment with a drug or compound
Resource: https://clue.io/

Up-regulated or higher (22):
- ARID1A (AT-rich interaction domain 1A)
- KIF15 (kinesin family member 15)
- ACAP1 (ArfGAP with coiled-coil, ankyrin repeat and PH domains 1)
- MAP2K5 (mitogen-activated protein kinase kinase 5)
- DHRS7 (dehydrogenase/reductase 7)
- GGCX (gamma-glutamyl carboxylase)
- ACAN (aggrecan)
- AKAP8L (A-kinase anchoring protein 8 like)
- BSPRY (B-box and SPRY domain containing)
- ASPN (asporin)
- MCM3 (minichromosome maintenance complex component 3)
- CRELD2 (CRELD disulfide isomerase 2)
- CLCNKB (chloride voltage-gated channel Kb)
- CUL5 (cullin 5)
- PPID (peptidylprolyl isomerase D)
- PTPN13 (protein tyrosine phosphatase non-receptor type 13)
- AQP8 (aquaporin 8)
- AMOT (angiomotin)
- IGF1R (insulin like growth factor 1 receptor)
- CAMK2B (calcium/calmodulin dependent protein kinase II beta)
- MARS1 (methionyl-tRNA synthetase 1)
- HSPB1 (heat shock protein family B (small) member 1)

Down-regulated or lower (69):
BAHCC1, GADD45B, IKBKE, CHN2, CDC16, ATF1, RUVBL1, ZNF862, GUCY1A2, B4GALT7, GRN, PAFAH1B3, ESS2, CARMIL1, USP22, HDGFL3, ADAMTS7, DCAF16, BDH2, CHRNA4, AKT1, H2BC8, ASB4, EIF4EBP1, HEMK1,
NRF1, GABRG2, APOE, MBTPS1, PTPRC, CNOT4, AMD1, SYTL2, AMBRA1, FOLH1, AHNAK, HNRNPH3, BTC, PRPF18, WWOX, ALOX12B, CARD10, CALU, CSF2RA, OGFRL1, MISP, ABCA6, PPP1R17, UGGT1, ATP6V1D,
PAFAH1B1, ASTN1, CFLAR, NR1H2, TRAM2, CIB2, ARAP3, APC2, H2AC4, APBB2, ARL1, NENF, ADGRE3, FNDC3A, C7, BCL6, CDKN2D, ABCA5, BBS4
